Gene set: Transcription Hnf4A Conjunction Cdx2 GSE62633 1
Species: Mus musculus
Database: Enrichr library RNAseq Automatic GEO Signatures Mouse
Study: GSE62633
Set type: genes differentially expressed between conditions of a GEO RNA-seq study

Up-regulated or higher (250):
1700020L24Rik, Aacs, Abcc3, Actn1, Adcyap1r1, Adgrv1, Adora1, Agpat4, Akr1b1, Akr1b8, Akr1c13, Ammecr1, Angptl4, Ankrd22, Anxa10, Anxa3, Aqp3, Aqp5, Arhgef10l, Arhgef40, Arnt2, Atp4a, Atxn10, Bace2, Baiap2,
Bco1, Bglap3, Bin1, Bmp2, Bnipl, Brdt, Btbd3, C3, C4bp, Ca2, Camk2b, Camsap2, Capn5, Cbr3, Ccl28, Cdx2, Ces2g, Cgnl1, Cldn18, Clic6, Cnot12, Cotl1, Csrp1, Ctse, Dock6,
Dynll1, E2f2, Eml1, Emp2, Enpp1, Epn3, Erln, Ern2, Esr1, Fabp5, Fads3, Fam149a, Far1, Fasn, Fdft1, Fer1l4, Fetub, Foxa1, Frrs1, Fut4, Fxyd3, Fzd4, G0s2, Gcnt3, Gjb1,
Gkn1, Gkn2, Gkn3, Glul, Gm12251, Gm13394, Gm14226, Gm15710, Gm15801, Gm18326, Gm19680, GM20503, Gm6166, Gm7293, Gm8783, Gml, Gml2, Golm1, Gsdma2, Gsta1, Gsta2, Gsta3, Gsta4, Gsta5, Gstm1,
Gusb, Hacd3, Hamp2, Hgfac, Hk1, Hk2, Hpn, Id1, Igdcc4, Igfbp5, Itga1, Kcne3, Kcnj15, Kcnq1, Kctd17, Klf7, Krt19, Krt7, Lama5, Lamb3, Lgals2, Lgr4, Lifr, Lrfn4, Lrrc8e,
Lrrk1, Ly6d, Ly6g6e, Lynx1, Lypd8, Lypd8l, Lyve1, Macc1, Mal, Mansc1, Matn2, Mboat1, Lpcat4, Mgll, Mid1ip1, Mllt3, Mmp28, Mpst, Mrc1, Mt2, Mucl3, Mvd, Myh6, Myh7, Naga,
Nbeal2, Ndrg1, Nectin4, Nek7, Ninj1, Nipal2, Nrn1, Pakap, Paqr5, Paqr8, Parm1, Parva, Pcdh20, Pdx1, Pear1, Pgc, Pglyrp1, Phldb2, Pik3ap1, Pik3c2g, Pir, Plagl1, Plat, Plch1, Pllp,
Plpp3, Plxna1, Pparg, Pter, Pygb, R3hdm4, Rasl11a, Rbp1, Rflnb, Ripk3, Rnase4, S100a14, S100a16, Sack1e, Scarb1, Sdc1, Sema3c, Sgpp1, Sh2d4a, Shisa5, Shtn1, Sidt1, Slamf9, Slc16a12, Slc16a6,
Slc26a9, Slc35d1, Slc44a2, Slc6a9, Slc9a4, Slco2a1, Slfn2, Snx10, Sorbs3, Xdh, Sptssb, Sqle, Stard5, Stk39, Stx19, Sult1a1, Sult1c2, Syngr1, Syt8, Tc2n, Tcf23, Tdpoz3, Tff1, Tff2, Tgfbr2,
Tgm2, Tirap, Tm4sf4, Tmem63a, Tnfrsf1b, Tnk2, Tnni2, Tox, Tpcn2, Trim15, Tspan1, Tst, Ttc34, Ttr, Tuba4a, Ugt1a6a, Ugt2b35, Vill, Vsig1, Vsig2, Wnt11, Wwc2, Zbtb7c, Zfp503, Zfp618

Down-regulated or lower (250):
Gvin-ps3, Usp2, Slc2a7, Slc30a4, Gm7367, Nr1d2, Ppargc1a, Armc2, Enpp7, 6820431F20Rik, Gm10359, Mptx2, Vwa1, Cisd3, Tmcc1, Plekhf1, Hykk, Lrp12, Tph1, Dgka, Tspan3, Slc5a8, Mapk6, Aoc1, Dao, Igsf3,
Irs2, Mgam2-ps, Gcnt4, Vdr, H2-T3, Adora2b, Pkig, Gm14122, Prss30, Fchsd2, Rab17, Lrrc19, Relb, Slc25a15, Fbxl3, Exoc3l4, Ms4a18, Snrpn, Gvin5, Pdgfa, Sult2b1, Adh4, Phlpp2, Efr3b, Neurod1,
Slco2b1, Slc46a3, Gstk1, Asic5, Slc51a, Dhfr, Slc47a1, Prodh, Msra, Mmd, Fez2, Krabd3, 1810055G02Rik, Sct, Itpripl2, Epha1, Unc93a2, Sowaha, Dhrs7b, Pdxk, Eci3, Slc5a11, Edn2, Vipr1, Gm6483,
Gvin1, Slc23a2, Ggact, Efna3, Mnmip1, Dgcr6, Slc39a5, Wsb1, Osbpl6, H2-T7, Ano10, Gse1, H2-Q2, Slc26a3, Slc60a2-ps1, Gls, Il17rc, Cyp2c66, Tstd1, Nat8f4, Slc35e2, Def8, Cables1, Prss23, Pnp2,
Ca13, Cst6, Treh, Cox7a1, Cln8, Hdac11, Stk10, Wipf3, Dio1, Slc36a1, Prr15, Cnep1r1, Nomo1, Hes2, Aldh3b1, Gal3st2, Asah2, Cyp2j6, Afp, H2-T5, Crebrf, Dpyd, Zc3h12d, Abcb1a, St3gal1,
Bmp3, Lct, Tmem86a, Ttll2, Cndp1, H2-Q1, Cyp2j9, Atp6v0e2, Hsph1, Rab11fip3, H2az2, Hsd17b4, Cyp2b10, Ifngr2, Pck1, Ppfia3, Gm21092, Fbln1, Tspan5, Slc12a6, Slc22a4, Prxl2b, Me2, Nts, Phospho1,
Rundc3b, Cytip, Glod5, Rgs2, Chdh, Slc6a4, Abhd3, Cldn15, Cth, Slc5a6, P2ry2, Cmbl, Gm12671, Tmem139, Fam114a1, Bend7, Tbc1d31, Tbc1d24, Gjb3, Acp6, Slc1a1, Dnase1, Faah, Sec14l2, Fam8a1,
Naaladl1, Cyp4f40, Acsm5, Tubal3, Dbp, Trpm4, Pcdh19, Myrfl, Neurl1b, Gip, Crat, Slc16a5, Vstm5, Oat, Kifc3, Hexb, Nat8, Aamdc, Nr1d1, Tmem120a, Cndp2, Acy1, C1qtnf12, Tef, 2810408A11Rik,
Rnf32, Cyp4f16, Cda, Pde5a, Wipf1, Guca2b, Lhpp, Cyp2u1, Gde1, Aktip, Fam151a, Pepd, Adtrp, Mro, Hexa, Defa40, Ttc39c, Ceacam18, Ces2e, Arg2, Flvcr1, Pdzk1, Tle3, Slc4a10, Slc16a10,
Clic5, Pde9a, Snph, Slc5a4b, Atosb, Dpep1, Sypl2, Sema3b, Pipox, Fmo4, Cyp3a25, Gal3st2b, Lipe, Vwce, Zyg11a, Mfsd6l, Nuak2, Ppp2r5d, Enpep, Ankrd9, Arhgef19, Ckb, Slc6a20a, Bkgd
